Organism: Rattus norvegicus
Source: Enrichr library DrugMatrix
Set type: genes differentially expressed in rat or human cells and tissues after a compound
Resource: https://ntp.niehs.nih.gov/drugmatrix/

Up-regulated or higher (302):
Per1, Glul, Ndufv2, Eif3h, Khdc4, Nab1, Tmem150a, Pabir1, Idh3a, Ptgr2, Vps51, Slc35f5, Timm10, Pxmp2, Tfam, Rhoc, Dhrs7c, Pofut2, Camk1, Kmt2b, Nptxr, Cdipt, Klf4, Mrpl16, Ubl3,
Fundc1, Cln8, Gripap1, Banf1, Pcsk7, Bag3, Arhgap8, Rtl8a, Scn7a, Acadm, Ubr5, Tagln2, Pfdn2, Plat, Apoa2, Cidea, Hmga2, Hcfc1r1, Ttc1, Tpm1, Mtfp1, Atp1b1, Ptp4a3, Aldh6a1, Ibsp,
Araf, Rpl12, Psmb4, Ghdc, Igfbp5, Sln, Apoo, Ankrd13c, Faap24, Mag, Tmem134, Suclg1, Ube2g2, Rreb1, Tcp11l2, Dnaaf9, Grpel1, Cox8b, Cops2, Uba2, Rps19, Chchd3, Pkdcc, Inpp5a, Btg2,
Rps15, Kgd4, Srsf5, Zfp638, Scn4a, Bag1, Cox18, Golm1, Ndrg4, Mrpl41, Ywhah, Ppfibp1, Babam2, Lsm5, Rnf130, Atp5mc3, Fmc1, Arl8b, Slc12a7, Glod5, Dram2, Pecr, Isca1, Bola3, Eif4e2,
Mrps9, Rpl39, Prph, Asxl1, Ube2j2, Msrb1, Hrg, Dnlz, Anpep, Park7, Nop53, Schip1, Arl1, Psmb7, Pnpla2, Acvrl1, Fgf9, Son, Tagln, Gtf2h5, Sorbs2, Mrpl30, Maf1, Smad5, Mavs,
Glrx3, Cstb, Smim7, Mgp, Sparcl1, Rbis, Nr0b2, Mybpc3, Smap2, Oxa1l, Enc1, Vegfa, Rbm39, Tgoln2, Sars1, Lamb2, Trim35, Dennd5a, Ldhal1, Pccb, Etfb, Perp, G0s2, Fzd5, Msl1,
Kcnt1, Rnasek, Alas1, Rpsa, Lamb1, Akt1, Auh, Cxxc5, Src, Fth1, Ccnt2, Ppp1cb, Samm50, Hadh, Pcmtd2, C20h6orf136, Timm13, Nedd4l, Kcna2, Mrpl53, Tomm22, Ankmy2, Dyrk2, Ccng1, Col6a3,
Mmp2, Ndufa10l1, Ndufb5, Dapk1, Nfib, Armcx3, Cic, Fahd2a, Icam1, Retsat, Rnf7, Penk, Coq5, Ankrd10, Nlgn2, Rgs2, Mknk1, Atp5f1a, Cyp1b1, Sik1, Aldh16a1, Rnaset2, Btbd10, Rab5if, Pklr,
Ifrd1, Inhbe, Arl6ip5, Nnt, Hacd1, Rpl23, Cpt2, Sert1, Casq2, Txnip, Tns1, Stard7, Myadm, Fabp4, Atp5f1d, Ltbp4, Psme2, Fam162a, Pmp22, Adamts1, Med1, Mmp15, Psmd6, Tfrc, Cotl1,
Eif5b-ps1, Myh11, Ctla2a, Casq1, Adora3, Mrps28, Ldb3, Slc30a9, Sorbs1, Pitrm1, Gfm1, Uqcrh, Ndufa5, Cryab, Atp5f1c, Hspe1, Spink8, Luc7l2, Ndufb10, Ehd2, Psma4, Tbca, Nrep, Postn, Mtx2,
Hmgn3, Kars1, Ppp4r3a, Cpt1b, Efr3a, Lamp1, Papss1, Mxd4, Clns1a, Tmem14c, Myl3, Me3, Ppp2ca, Atp6v1f, Cmbl, Nek9, Pcbp1, Pdlim3, Atp5mc1, Cox7b, Kank1, Cs, Pdpk1, Cav1, Akt2,
Kdelr1, Atf3, Spop, Rmdn1, Depp1, Selenof, Hspa8, Col4a5, Dio1, Ran, Tacr1, Pdcd6, Popdc2, Nfkb1, Plpp7, Brd2, Chst10, Chkb, Afg3l2, Nudt4, Micos10, Dusp11, Decr1, Tarbp2, Pdk1,
Mfn2, Zdhhc4

Down-regulated or lower (298):
Uqcrc2 Rps10 Naxe Atp5mc2 Ugp2 Kat2b Smyd2 Ndufs7 Rnps1 Ptgr1 Eif2s1 Cops9 Cd74 Macrod1 Tcf4 Gbe1 Bpnt1 Usp14 Fitm2 Clpx Camk2g Cavin3 Hnrnpk Zfp180 Ndufb8
Eif4g2 Plec Map2k1 Gga3 Kiaa1191 Ppp1r18 Acadvl Nap1l4 Ypel3 Obscn Kansl2 Tprg1l Timm21 Arhgap21 Atp5pb Pkig Lypla2 Mrps30 Ldha Coq3 RT1-Da Klc1 Slc16a1 Pgk1 Ramp2
Ube2f Guk1 Acadl Lrrfip2 Iqsec2 Mrps24 Ccni Rnf114 Itpa Tmem50b Itga7 Pgam1 Tpt1 Tmem147 Fhl2 Tubb4b Akr1a1 Ccn2 Gnb1 Ddx6 Ppa1 Cox5a Trnt1 Smurf2 Nit1
Pfdn5 Cisd1 Ctsd Pdk2 Agrn Sesn1 Emc2 Rnf10 Rrad Ndufaf8 C13h1orf115 Gstp1 Fhl1 Mylk3 C17h6orf62-ps1 Scn1b Fbxw5 Ucp2 S100a16 Rps11 Psme1 Psmc1 Rpl6 Pitpnb Echs1
Gpx3 Slc25a3 Cd36 Gja1 Smpd1 Hprt1 Eef1b2 Psmd11 Alas2 Mrps7 Mrpl45 Dynll1 Agl Lmod2 Dlc1 Cd63 Rps3a Vegfb Cpne3 Tmem50a Rraga Calm2 Mrps18b Sod1 Akr1b1
Bzw1 Atp6ap2 Bsg RGD1561181 Pole4 Phospho1 Nme2 Cfl1 Mrfap1 Ddit4l Napa Rps20 Tcp1 Ap2m1 Ccnd2 Sh3bgr Psmd4 Hspb6 Csde1 Mrps16 Plekhb2 Rack1 Sar1b Rnf128 Ppp1r14c
Ybx1 Psmd2 Cisd3 Crat Ckm Anapc5 Psma6 Pcca Col4a1 Rex1bd Lman1 Eif2s2 Hltf Arid2 Ube2z Npc2 Rhot1 Cox6a2 Itm2c Pmpca Ppp2r1b Spcs3 Arl2bp Fech Csrp3
Sumo3 Kmt5c Gpc1 Slain2 Eif3g Hbs1l Bzw2 Calm3 Sdcbp Eif4ebp1 Bri3 Pln Palm2akap2 Cox14 Dek Sf3b2 Rpl10 Dlat Ndufb11 Acox1 Phb2 Rpl29 Prkar1a Dcn Thada
Tmed7 Ciapin1 Zfp330 Plcg1 Nedd4 Prdx2 Ppp1r3c Pts Fh Sdhd Psmg1 Anp32e Arf4 Sgcb Retreg1 Idh3g Stmp1 Psmc5 Dnpep Acta2 Sptbn1 Tle5 Trim72 Ddc Eef1g
Vdac3 Rbpms2 Ppif Pgap6 Cpd Immt Cul3 Dsp Tnni3 Zeb1 Bckdhb Lamtor1 Mtch2 Rps17 Clu Mrpl17 Tgm2 Ybx3 Ldhb Timm23 Rps8 Bach1 Dst Btf3 Rcan2
Rheb Rbm8a LOC690109 Aifm1 Ivns1abp Sparc Shisa5 Pkp2 Adamtsl4 Ndufs2 Ube2b Snw1 Serf2 Rbpms Cuta C1qbp Ywhag Tsc22d1 Phldb1 Urod Qki Ndufa3 Sdhb Ppp3ca Coq7
Actn2 Sub1 Eln Atp6v1c1 Doc2g Shb Adprhl1 Coa5 Pecam1 Pttg1ip Msl2 Dus1l Hspa5 Jtb Cdc42 Mmp14 Laptm4b Tmem126a Acta1 Mdh2 Timm17a Uqcc1 Atp5po

Gene list: Ebastine-2 mg/kg in Water-Rat-Heart-5d
